Organism: Homo sapiens
Source: Harmonizome dataset NIBR DRUG-seq U2OS MoA Box Gene Expression Profiles
Set type: drug perturbation
Association: gene-drug perturbation associations by differential expression of gene following drug perturbation
Measurement: gene expression by RNA-seq

Increased expression (6):
- NCAPD2 (non-SMC condensin I complex subunit D2)
- APRT (adenine phosphoribosyltransferase)
- RPL18A (ribosomal protein L18a)
- EIF3I (eukaryotic translation initiation factor 3 subunit I)
- RPS18 (ribosomal protein S18)
- SPATC1L (spermatogenesis and centriole associated 1 like)

Decreased expression (1):
- DNAJC5 (DnaJ heat shock protein family (Hsp40) member C5)

Gene list: CB-68-HM58_1uM
Dose=1uM (Novartis)
